# 3-Acetamidophenol-700 mg/kg in Corn Oil-Rat-Liver-3d

Organism: Rattus norvegicus
Source: Enrichr library DrugMatrix
Set type: genes differentially expressed in rat or human cells and tissues after a compound
Resource: https://ntp.niehs.nih.gov/drugmatrix/

Up-regulated or higher (316):
Aadac, Abcc2, Acadl, Acly, Acsl1, Acsl3, Acsl4, Acsm2, Acss2, Acta2, Acy1, Adh1c, Adora3, Adtrp, Afg3l2, Ahcy, Akr1a1, Akr1c14, Akr1d1, Akr7a3, Aldh3a2, Ammecr1l, Aox1, Apoa5, Apoe,
Aspg, Tat, Atf3, Atp1b1, Atp2b1, Atp5mc2, Atp5mc3, Atp6ap2, Azgp1, Baat, Bag3, Bhlhe40, Bri3, Bsg, Btf3, Btg2, C1qbp, C1qc, C4bpa, C4bpb, Ca3, Calm2, Camk1, Canx, Cavin3,
Cdc50a, Cdh17, Cdk1, Cdkn2c, Cebpa, CES5, Cfl1, Chchd3, Chka, Cmbl, Cmpk1, Comt, Copa, Cope, Cops4, Cops9, Cox5a, Cpeb4, Crot, Csad, Csrp1, Cycs, Cyp2a2, Cyp2c22, Cyp2c6,
Cyp51, Dcxr, Dennd5a, Dlat, Dnpep, Dpyd, Dpys, Dstn, Dusp5, Ebpl, Eef2, Egr1, Enc1, Epcam, Ephx1, Erlin1, Fabp2, Fads1, Fads2, Fasn, Fgf9, Fmo5, Fos, Ftcd, Fth1,
G0s2, Gadd45a, Gamt, Gars1, Gc, Gck, Gclc, Gclm, Gda, Gdf15, Gdi2, Glod5, Gls2, Grpel1, Gsta2, Gstm1, Gsta3, Gstp1, Haao, Hadhb, Helz2, Herpud1, Hhex, Hmga2, Hmgcr, Hmgcs1,
Hmox1, Hnrnpk, Hnrnpm, Hrg, Hsd17b6, HSD3B, Hspa5, Hspa8, Hspe1, Ier2, Ifrd1, Inhbe, Insig2, Isyna1, Jun, Junb, Kdelr1, Khk, Klf6, Ldha, Ldhal1, Ldlr, LOC366772, LOC685548, Lrp11,
Ltbp4, Lurap1l, Macrod1, Mal2, Mbl1, Mdh2, Me1, Mfsd2a, Mgst1, Mpnd, Mpst, Mrps23, Msmo1, Mst1, Mtch2, Myh9, Ncln, Ndel1, Ndufa5, Net1, Nfe2l2, Nherf1, Nipsnap1, Nipsnap3a, Nlgn2,
Nme2, Nnt, Npc2, Nqo1, Nr1h4, Nrep, Nsdhl, Nudt4, Oaf, Ola1, Orm1, Osbpl9, P4hb, Pawr, Pcbp1, Pcca, Pdcd6ip, Pdia4, Pdk4, Pemt, Pgk1, Pgrmc1, Phb2, Phlda3, Pigr,
Plbd2, Plin3, Plk2, Pmvk, Pnpla2, Pnrc1, Popdc2, Ppa1, Ppif, Ppm1b, Ppp1r3c, Ppp2ca, Prap1, Prdx1, Psmb7, Psmc2, Psmd3, Psme1, Ptpra, Pttg1ip, Rab5if, Rack1, Rbbp7, Rbis, Rbm8a,
Rbp1, RGD1561181, RGD1565157, Rnf139, Rpl10, Rpl12, Rpl39, Rps19, Rps20, Rps3a, Rpsa, S100a16, S100g, Sar1b, Sccpdh, Scp2, Sdcbp, Sdf2l1, Sec11a, Selenof, Selenop, Serpina10, Serpina3n, Shfl, Shmt2,
Slc22a1, Slc22a18, Slc25a10, Slc25a25, Slc25a30, Slc2a2, Slc38a2, Smim14, Snw1, Snx3, Sod1, Spcs3, Spp2, Srd5a1, Srsf11, Ssr2, Ssx2ip, Stap2, Stmn1, Stt3b, Sult1e1, Sult2a1, Tacr1, Tagln2, Tceal8,
Tcp1, Tff3, Tfrc, Timm13, Tm4sf4, Tmed2, Tmed7, Tmed9, Tmem97, Tram1, Trappc13, Tsku, Tspan12, Tst, Tuba1b, Tubb4b, Txn1, Ube2b, Ubl3, Ugdh, Uggt1, UGT1A6, Ugt2b15, Upb1, Uqcrc2,
Use1, Uso1, Usp14, Usp38, Vdac3, Vegfa, Vkorc1, Vmp1, Vps25, Vtn, Wbp2, Zfp260, Zfp36, Zfp36l1, Zfp36l2

Down-regulated or lower (284):
Plau, Ddx27, Sparc, Tln2, Itih3, Wdr83os, Mif, Ndufb11, Lamtor4, Psmg1, Sert1, Thada, Serpina3m, Luc7l2, Fbp1, Ndufs2, Sfr1, Reln, Stmp1, Hp, Icam1, Cyp3a23-3a1, Sigmar1, Emc3, Itm2c,
Manbal, Hmgn1, Ctsc, Ndufb5, Cfi, Cyp4f6, Pccb, Ninj1, Ybx1, Igfbp2, Fetub, Rps11, St3gal6, Dgat2, Plpp3, Dusp2, Pias2, Serpina3c, Itih4, Perp, Cp, Hao2, LOC302085, Psmb4, Banf1,
Swi5, Cyp1a2, Serpina7, Avpr1a, Apcs, Eef1g, Asic3, Prdx4, Rcl1, Dio1, Cox7b, Psma2, Cth, Aldh6a1, Eif2s1, Cyp2e1, Cideb, Rpl6, Rpl35a, Fmo1, Clpx, Hibadh, Uqcrh, Timm23, Pgap6,
Fabp1, Rps7-ps20, Gk, Abcb11, Alad, Rnase4, Tpsb2, Mrps5, Pth2r, Ak3, Yrdc, Rnaset2, Cyp2c11, Wbp1l, Serpina11, Nit1, Tnfrsf9, Amfr, Isca2, Carhsp1, H1f0, Id2, Cstb, Akap4, SULT1C1,
Bach1, Hadh, Nedd8, Cisd1, Serpini2, Uxt, Dab2ip, Cpn1, RT1-Da, Atp5po, Smpdl3a, Cyp3a18, Adra2b, Mgmt, Apoc1, Ccl6, Coq9, Mgat3, Klkb1, Glul, Gabarap, Cdh1, Sephs2, Serping1, Glyatl2,
Gch1, Creg1, Man2c1, Fgb, LOC100910973, Adhfe1, Cpb2, Kptn, Tmem134, Enpp2, Lamtor2, Otc, Pxmp2, Rpl18, Rarres2, Eif3h, Etfb, Naxe, A2m, Mrps7, Ces1c, Dusp3, Slco2b1, Gtf2b, Atp5f1c,
Zfand6, Lipc, Rpl32, Tspan31, Pmm2, Pc, Pabir1, Rps8, Tmbim6, Cdc42, C13h1orf115, Rps5, LOC120101643, Pdcd2, Katnbl1, Park7, Gjb1, Ndufa10l1, Tmed10, Kynu, Fabp7, Echs1, Nop10, Ndufa3, Mrpl27,
Hsd3b7, Gnmt, Cd302, Amacr, Smad5, Cox7a2l, Serf2, Son, F10, Ift38, Rps6, Ndufb7, Hsbp1, Chpt1, Dnaja2, Tnf, Cd1d1, Ddx6, Wfdc2, Alb, Rraga, Pon1, Prph, Srrm2, Lypla1,
Acaa1b, Eef1b2, Apoa2, Adh4, Eci3, Prkd3, Ran, Cdo1, Ibsp, Depp1, Aadat, Pkig, Bkgd, Mrpl41, Sdc2, Tsen15, Hspb3, C9, Pts, Srsf5, Dmgdh, Map2k5, Rrp7a, Thrap3, Dnase1l3,
Rdh16, Tmem176a, Ccl22, Rab17, Smpd1, Stac3, Mtarc1, Churc1, Ubl4a, Pdia3, Yipf1, Psma6, Sirt5, Fbxo9, Bcas2, Sult1a1, Ang, Pah, Apoa1, Ctsh, Hsd17b10, Slc40a1, Pck1, Aif1, Uox,
Nob1, Cpt1a, Gbe1, Napa, Abca8a, Cxcl12, Mat1a, Eif2s2, Ndufv2, Rida, Fh, Rab29, Lamtor1, Psmb3, Txnip, Rpl29, Tmem150a, Atp5f1a, Lypla2, Acp3, Masp2, Acp2, Gstt3, LOC498277, Clcn1,
Mrps33, Ugp2, Mrpl15, Lamp1, Dhrs3, Hand1, Cyb5a, C3, Fcna
